Organism: Homo sapiens
Source: Harmonizome dataset LINCS L1000 CMAP Signatures of Differentially Expressed Genes for Small Molecules
Set type: small molecule perturbation
Association: gene-small molecule associations by differential expression of gene following small molecule perturbation
Measurement: gene expression by L1000 assay

Increased expression (27):
- 1060P11.3
- AGR2 (anterior gradient 2, protein disulphide isomerase family member)
- ANK3 (ankyrin 3)
- ASNS (asparagine synthetase (glutamine-hydrolyzing))
- ASS1 (argininosuccinate synthase 1)
- CDH11 (cadherin 11)
- CHAC1 (ChaC glutathione specific gamma-glutamylcyclotransferase 1)
- CITED2 (Cbp/p300 interacting transactivator with ED-rich tail 2)
- CST6 (cystatin E/M)
- CSTA (cystatin A)
- CYB5A (cytochrome b5 type A)
- DDIT4 (DNA damage inducible transcript 4)
- DSP (desmoplakin)
- HSP90B1 (heat shock protein 90 beta family member 1)
- IFI27 (interferon alpha inducible protein 27)
- KRT14 (keratin 14)
- KRT15 (keratin 15)
- LIMCH1 (LIM and calponin homology domains 1)
- LY6D (lymphocyte antigen 6 family member D)
- S100A12 (S100 calcium binding protein A12)
- S100A2 (S100 calcium binding protein A2)
- S100A7 (S100 calcium binding protein A7)
- SCGB2A2 (secretoglobin family 2A member 2)
- STC2 (stanniocalcin 2)
- TMEM45A (transmembrane protein 45A)
- TSKU (tsukushi, small leucine rich proteoglycan)
- UCHL1 (ubiquitin C-terminal hydrolase L1)

Decreased expression (12):
A2M, C1orf54, CPE, H1-2, H2BC12L, H2BC8, MAN1A1, MSMB, PRKACB, RGS5, SCD, TMT1A

Set: BRD-A27554692_-666_MCF7_24.0_h_10.0_um
